Gene set: Age-Dependent Gene Changes Islets GSE57973 6
Species: Homo sapiens
Database: Enrichr library RNAseq Automatic GEO Signatures Human
Study: GSE57973
Set type: genes differentially expressed between conditions of a GEO RNA-seq study

Up-regulated or higher (250):
ABCA1 AC004057.1 AC010970.2 ADAM32 ADAMTS1 ADAMTSL3 AKR1B15 ALDH1L2 ALMS1 ALPK1 ANKHD1-EIF4EBP3 ANKRD36B ANPEP ANXA11 ANXA2 APOL4 APOL6 ASPA ATP8B1 ATP9B ATXN1 B3GNT7 BCL6 BHLHE40 BTG2
C2CD2 C4BPB C6orf132 CACNB4 CARINH CASP10 CCDC122 CCDC169 CDKN1A CEACAM19 CEL CFAP69 CFL1P1 CFLAR CLDN1 CLDN4 CLMN CNN2 CPA1 CPA2 CPN2 CREB3L1 CSRNP1 CTD-2311M21.2 CTRB1
CTRB2 CTSC CUZD1 CYP3A5 DEF6 DGKA DHRS3 DMKN DUSP1 DUSP10 DUSP16 EEF1AKMT3 EEF1B2 EFNA1 EHF ELF3 EPB41L4A ERN1 ERRFI1 ERVW-1 FAHD2A FAM228B FAM241A FAM3B FAT1
FCRL5 FGD6 FGF13 FILIP1L FKBP11 FNDC3B FOSL2 GABARAPL1 GADD45B GOLPH3L GPR155 GULP1 H1-2 H2BC21 HELB HLA-B HLA-DQA1 HNF1B HNRNPA1P54 HPS1 IGBP1 IL1R1 IL22RA1 IL32 IL6ST
IMPA2 INTU ITPRIPL2 JUN KCNK6 KIAA1217 KIAA1328 KLF10 KLF6 KYNU LATS2 LGALS3 LITAF LPAR3 MACC1 MAP3K5 MBNL2 MCL1 ME3 MGST3 MIDEAS MIOS MIPOL1 MKNK2 MPV17L
MT-ATP8 MTRNR2L1 MTRNR2L10 MTRNR2L11 MTRNR2L12 MTRNR2L6 MTRNR2L8 MTUS1 MUC1 MYADM MYLIP NFIC NFKBIA NOPCHAP1 NOSTRIN NOTCH2 NR1D1 NR3C2 NR4A2 NR5A2 OLA1P3 OST4 PAIP2B PARP14 PARVA
PDCD4 PDGFA PDLIM3 PELI2 PLEKHA2 PLEKHA3 PLIN4 PLTP PNRC1 PRDM2 PRDM5 PRSS1 PRSS2 PRSS23 RASEF RBPMS REG1A REST RGS2 RIPK4 RIPOR1 RNF125 RP11-176H8.1 RP11-331F4.4 RP11-484L7.2
RPAP2 RPL10 RPL30 RPL41 RPL5 RPLP2 RPS10 RPS11 RPS13 RPS15A RPS25 RPS27 RPS5 RSU1 RUNX1 SAT1 SDC4 SDHDP1 SERPINA3 SERPING1 SETD7 SH3BGRL3 SH3BP4 SHANK2 SHC4
SHISA9 SLC12A8 SLC38A1 SLC41A2 SMAD1 SMIM3 SNX33 SP100 SPINK1 SPTLC3 SQOR SRGAP1 SRM STAT6 SYNPO TAX1BP1 TC2N TCP11L2 TFPI TGFBR2 TGIF1 TIGD1 TIPARP TLR1 TMBIM1
TMEM63A TMPRSS2 TNS1 TPT1 TRAF5 TRHDE TRIB1 TRIM38 TRIP6 TSPAN6 UACA USP53 VIM WIPI1 XAF1 YAP1 YBX3 ZC3H11D ZFP36L1 ZHX2 ZNF217 ZNF471 ZNF486 ZNF493 ZNF844

Down-regulated or lower (250):
AC026369.1, ACAP3, ACVR1C, ADCY1, AL034550.1, ANK1, ANKRD13B, ANKS4B, ANLN, ARID3A, ARNT2, ATAD3A, ATP5F1E, ATP6AP2, ATP6V0E2, AURKB, BIRC5, BPNT1, BUB1, C14orf132, C21orf58, C2CD4C, CACFD1, CACNA2D1, CACNA2D2,
CACNG4, CADM1, CCNB1, CDCA8, CDH12, CDH17, CDH2, CDH4, CDHR5, CDK5R1, CDKN2C, CDT1, CELF4, CELSR3, CENPB, CENPF, CEP131, CHAF1A, CHGA, CLDN18, CLRN3, CLSPN, CNIH2, CNTN1, CPE,
CRMP1, CSAG1, CSAG3, CTC-260E6.2, CTXN1, DACH2, DCK, DCX, DHFR, DNAJC6, DNMT1, DPYSL5, DSN1, E2F1, E2F7, EBP, ECEL1, EEF1A2, ELAVL3, EMID1, ENO2, EPB41L3, F10, FADS2, FAM111B,
FANCA, FBXL16, FBXO41, FBXO5, FFAR1, FMC1-LUC7L2, FOXB1, FOXM1, GAS2L3, GGH, GINS1, GINS2, GNA11, GNAI2, GNAO1, GNB2, GNPDA1, GPR142, GPRIN1, GRK2, HADH, HELLS, HIRA, HJURP, HMGCLL1,
HPGD, HS6ST3, IGDCC4, INCENP, INSM1, IRX2, KCNH6, KIF11, KIF15, KIF18B, KIF5C, KLHDC3, KNL1, LMNB1, LPAR4, LRP3, LRRC20, LSM14B, LSM4, LSS, MAD2L1, MAFB, MAGEA9, MANEAL, MAP3K15,
MAPK8IP2, MBOAT2, MCM2, MCM4, MCM7, MEIS2, MELK, MGAM, MME, MTA2, MTSS2, NAPB, NCAPD2, NCAPG, NCAPG2, NCKIPSD, NDN, NEK2, NELFCD, NEUROD1, NKX6-3, NLRP1, NNAT, NRXN1, NT5DC2,
NTN3, ORAI2, OSBP2, PANK2, PAQR4, PAX6, PCNA, PCSK2, PEPD, PFKM, PGP, PITPNM1, PKD1P5, PLCG1, PNMA2, PODXL2, POFUT1, POLD1, PRAF2, PRELID3B, PRLHR, PRODH, PTGES3, RAB39A, RAB3B,
RAD21, RASA4, REC8, RECQL4, RIMBP2, ROBO2, ROR2, RORB, RP11-1415C14.3, RP11-40A7.2, RP11-761N21.2, RRM2, RUNDC3A, SAMD3, SAMD5, SCG3, SCOC, SEPTIN5, SEZ6, SGO1, SH3GL2, SIM1, SLC18A3, SLC22A17, SLC29A4,
SLC34A3, SLC39A3, SLC4A8, SLFN11, SLFN13, SMC4, SNRPB, SOX12, SPINDOC, SPIRE2, SRP9, SSTR2, ST8SIA4, STMN1, STMN2, STMN3, STRA6, SUZ12, SVOP, SYN1, SYP, SYT11, TACC3, TCF19, TENM3,
TIMELESS, TMEM132B, TMEM170B, TMEM37, TMSB15A, TP53I13, TPX2, TSPYL4, TUBB2B, TUSC3, UBE2C, UBE2M, UHRF1, UNC13A, UPF1, USP11, VAPB, VWA5B2, WDR62, ZCCHC3, ZFTA, ZNF302, ZNF367, ZNF512B, ZPR1
